# BF-61-IO76_10uM

Organism: Homo sapiens
Source: Harmonizome dataset NIBR DRUG-seq U2OS MoA Box Gene Expression Profiles
Set type: drug perturbation
Association: gene-drug perturbation associations by differential expression of gene following drug perturbation
Measurement: gene expression by RNA-seq

Dose=10uM, Axitirome, Thyroid Hormone Receptor beta Agonists targeting THRB (Novartis, 166559)

Increased expression (32):
TIMM8B, RPL36, RPS3, RPL18, RPS15, ATP5MC1, C12orf57, RPL35, RPL34, RPL37A, NDUFA3, RPS5, S100A9, CDKN3, ELOB, ZNRD2, RUVBL2, TMEM258, EXOSC4, RPS15A, RPL15, PSMC3, RPL18A, XIRP1, MRPL40,
GSTP1, ZNHIT1, NDUFA11, UQCR11, RPS26, SIVA1, MRPL41

Decreased expression (11):
EHMT1 SLC39A13 ITGA3 TEPSIN CUL9 DUSP9 HBP1 ZNF655 MCAM SLC5A6 SERPINE1

Link: https://pubchem.ncbi.nlm.nih.gov/compound/166559
